Organism: Homo sapiens
Source: Enrichr library LINCS L1000 Chem Pert Consensus Sigs
Set type: genes differentially expressed after treatment with a drug or compound
Resource: https://maayanlab.cloud/sigcom-lincs/#/Download

Up-regulated or higher (247):
TPSB2, EXT1, ID4, SLC16A6, TIMP3, MAGEA3, FTL, MBNL2, CLC, IKZF1, COMP, APOBEC3B, LUM, TBX3, ELANE, RAB14, UGT2B17, PDGFD, SHC1, PPARG, WDR7, SLCO3A1, GLS, SELE, ZNF146,
UPP1, COL4A3, CHGA, SOX9, SLC25A13, CHMP4A, CAPN7, CD320, PRKCH, MPO, PLXND1, FLNA, CES1, SLPI, ODAM, MS4A3, SIRPA, FAIM, PCSK1N, TENT5A, CEBPZ, SOWAHC, KRT7, FOXM1, PRPF4,
SEC63, NAGK, CCL2, PKP2, TSR1, DYNC1I1, TENT4A, LEPR, BGN, JAK1, SUPV3L1, PLCB4, TDP2, KANK1, PAPSS2, SLC5A6, ARNT2, PON3, HK2, PUM3, SMAD6, ROCK2, VIPR1, TSPYL5, PRTN3,
PMP22, ZNF331, P4HTM, ANK3, CYP4B1, CAPN3, SYNCRIP, JADE3, MAGEA6, PTH2R, DACH1, DEFB1, PIGB, PTCH1, MET, SMARCA5, SERPINE2, PFKL, FOLR1, AZU1, SCGB2A1, TYMP, DNM1L, MCOLN1, KCNK3,
BACE2, HLA-C, CLEC5A, SCG5, GGT1, EPX, IFIT5, KTN1, GATA2, GSTM3, SLC14A1, YAP1, MID1, IFI44L, PIP5K1B, OLR1, TMED3, ID3, ARL8B, ST3GAL5, IFI44, CRISP3, NXN, HDAC2, BICC1,
INSR, BAMBI, ELN, MMP7, EPB41L4B, CHORDC1, ANKRD27, MTMR2, ADAR, ODC1, ENG, VGLL4, TATDN2, SPTSSA, ID1, RRBP1, SMARCA4, CLDN4, CHGB, MNDA, ALCAM, NPR3, CRISPLD2, SORT1, RUNX3,
SRPRA, IFI27, PLA1A, PTBP1, RRAGD, DGKZ, CTTN, VTCN1, HDDC2, RIN2, CORO1A, DLK1, SDC1, PRKCZ, HSPH1, TSLIG3A, SEC24C, SMPD1, SCGB1A1, ADIRF, DNAJB6, SOCS2, CD79A, GPI, PTK2B,
BID, OXR1, MLLT3, KRT19, PDSS2, HLA-DQB1, LDOC1, MED17, SMAD7, PRKACB, GRB7, CADM1, HSPA8, PRG2, RGS16, ST3GAL4, ANP32B, FLRT3, GNG11, PNPLA6, LYST, OLFM4, DUSP2, EFEMP1, TGFB1,
DCT, SCGB1D2, HGF, S100A8, STXBP2, ZNF266, KDM5A, MAP7, CLU, SRGN, EPHB2, TM4SF1, YME1L1, HLA-DPA1, GOLIM4, ELF5, CD40, FGFR3, EDEM1, STAT1, LIMCH1, ISYNA1, ACAT1, MXRA8, SPART,
EIF4G1, NDNF, BDH1, ITGBL1, CD44, GADD45B, BIRC2, HLA-DQA1, GPD1L, LRPAP1, RNASE3, KRT23, JCHAIN, INAVA, PARM1, GALNT1, SMAP1, CGA, RXRA, ENPP1, OBSL1, TPSAB1

Down-regulated or lower (246):
ARHGAP6 SERPINA3 GABPB1 MFAP5 ZBTB18 APOD GDF15 ELOVL2 TMSB15A DES PCLAF GULP1 R3HDM4 KLF10 SPRY2 SPATS2L F8 CYFIP2 PSAT1 ACD ALDH1A3 NPRL2 NFATC3 CTSE FGF13
FHL1 FLNC FDPS PLTP LAMA4 PTPN2 RPP38 CPT1A MAFB GZMA P2RX5 CXCL3 CFH CALML3 KRT15 IQGAP2 DCHS1 SNTB2 CYCS EEF1A2 SCD5 EIF4EBP1 SGK1 ADGRE5 SRPX2
MME DDB2 RFC2 BLVRB MTUS1 MBP ACLY TRPS1 FOXD1 IGFBP5 LY6D YBX3 BIN1 RELB LYN GLDC MT1X ZNF281 IMPA2 GPER1 RIMS3 GLUL ACTG2 PDGFRL RAI14
SERPINB4 AQP3 TPM2 JAM3 NAB1 ITGAE AKAP12 MMD CUEDC1 FAXDC2 F2RL1 GKN1 BCL3 RGCC TNNT1 ANK2 MYL6B GADD45A SPON2 TRIM2 RPS4Y1 ICAM3 MYBPC1 MAST2 LCN2
CA2 GALNT12 ATP2B4 RUBCNL CCDC86 SPRED2 MICALL1 TAGLN2 HOXB2 TMEM100 PIK3C2B LIF AFP ATF3 ADAMTS5 IGF2BP3 AHNAK CXCL2 LRIG1 STEAP1 SERPINB3 EIF2D BARD1 EBP ZIC1
TFF2 LYZ SERPINF1 C3 PECR ADRB2 ESR1 SCD TSPAN8 SLC4A1 TFF1 NPTX2 CCL20 CD9 SNCA TSC22D3 FABP7 GPR183 COLEC12 TP53BP2 SOD2 CXCL14 BAALC DYNLRB1 GUCY1A1
KRT1 TRIM8 CSNK2A2 MAPKAPK2 ARHGAP29 JUN NPIPB3 TUBB2A TF PTPRZ1 DHRS7 MAF MMP1 JAG1 GAD1 OSBPL3 DMD HSPA1A RETREG1 SERPINA1 PLLP ACSL1 BATF3 SPINK1 CRAT
GAS1 TSPAN31 GPM6A CSRP2 MEOX2 TM7SF2 TXNIP KLK10 GCNT3 PRKCB TFF3 MUC5AC SYNM SLC30A1 COL15A1 XBP1 CXCL5 CHST15 PMAIP1 VNN1 MMP12 SLC2A4RG CDA VPREB1 TNFRSF10B
ANXA10 CD58 FEZ2 HOXC6 ZMAT3 ACAT2 SERPINB6 PPP1R1A EIF5A GALNT7 CHP1 WDTC1 FILIP1L EGR3 CXCL8 FADS1 TFPI PUF60 PDLIM3 ATP9A HMGCR TPBG ATP1A2 KLK11 FOXG1
LAMA3 MKNK2 COBL SORBS1 CENPU PLN RTN1 PI3 NAT1 COA1 CYBA IFITM3 IGFBP3 SERPINB1 NR2F2 AHNAK2 ITM2A EVI2A ATP5MC2 SMPDL3A ABHD2

Set: Tozadenant
